Organism: Homo sapiens
Source: Harmonizome dataset LINCS L1000 CMAP Signatures of Differentially Expressed Genes for Small Molecules
Set type: small molecule perturbation
Association: gene-small molecule associations by differential expression of gene following small molecule perturbation
Measurement: gene expression by L1000 assay

Increased expression (133):
SMAD7, KCTD5, GALNT3, HSPA1A, BAMBI, ACTG2, LCN2, MICAL2, TPD52L1, TBPL1, TOB1, SERPINI1, CEACAM6, CTH, TPM2, AGR2, SERPINA3, SERPINE2, TIMP3, ALOX5AP, NOSIP, PDPK1, SCPEP1, MGST3, PLCB4,
ROGDI, BPGM, CAP1, RAB11FIP1, CLIC4, CDKN1C, MCAM, HEBP1, GNA15, LAPTM5, ADCY9, FZD7, ARHGAP29, JAG1, NHERF1, HAPLN1, 1060P11.3, MSRB1, LAMC2, INPP4B, CTR9, SLC12A2, OLFM4, DSTN, TNFSF10,
PROM1, TUFT1, ENPP4, ATP1B1, STK38, CORO1C, ASNS, MLF1, MYB, PRKACB, NR4A2, MAP7, CPD, CITED2, SRGN, RUBCNL, NPTX2, WFS1, NFIL3, TPST2, SLC30A1, SLC25A4, ACOT7, PPP1CC, RAD9A,
IGFBP3, EZR, FAM117A, HSPH1, SLC7A5, CEMIP, CLCA1, IER3, TST, SPTAN1, CA2, COMP, PLS1, DNAJC6, CALM1, ATP10A, ZNF331, IFI6, ITM2C, RHOB, ADARB1, ITM2A, MPC2, ZNF586, CHI3L1,
CLDND1, PRDX2, CYLD, SEPTIN4, MBP, PLA2G15, KRT19, AGT, TSPAN13, SPP1, STK17A, DNAJC12, ADRB2, SLC26A2, FOXO4, PAPSS2, WIPI1, C1QTNF3, SIK1, LTA4H, EFHD1, RAB31, CDH11, CORO1A, AMIGO2,
NDRG1, CYB5R1, FBLN5, GLRX, RGS2, RPS6KA1, MEF2C, EPHX1

Decreased expression (112):
- UBE2E1 (ubiquitin conjugating enzyme E2 E1)
- HMGCS1 (3-hydroxy-3-methylglutaryl-CoA synthase 1)
- NFKBIA (NFKB inhibitor alpha)
- LTF (lactotransferrin)
- EIF5A (eukaryotic translation initiation factor 5A)
- GABPB1 (GA binding protein transcription factor subunit beta 1)
- GSAP (gamma-secretase activating protein)
- TRIM29 (tripartite motif containing 29)
- KYNU (kynureninase)
- PTPRZ1 (protein tyrosine phosphatase receptor type Z1)
- PLAGL1 (PLAG1 like zinc finger 1)
- CBR3 (carbonyl reductase 3)
- ALCAM (activated leukocyte cell adhesion molecule)
- SUV39H1 (SUV39H1 histone lysine methyltransferase)
- KRT5 (keratin 5)
- CALML5 (calmodulin like 5)
- TIMM9 (translocase of inner mitochondrial membrane 9)
- PLEKHA5 (pleckstrin homology domain containing A5)
- CCNA2 (cyclin A2)
- APOBEC3B (apolipoprotein B mRNA editing enzyme catalytic subunit 3B)
- RCN1 (reticulocalbin 1)
- RAD23B (RAD23 nucleotide excision repair protein B)
- CCNB2 (cyclin B2)
- CCND1 (cyclin D1)
- GPX2 (glutathione peroxidase 2)
- TIMM13 (translocase of inner mitochondrial membrane 13)
- AP1S2 (adaptor related protein complex 1 subunit sigma 2)
- CLIC2 (CLIC family member 2)
- CYP51A1 (cytochrome P450 family 51 subfamily A member 1)
- TGFB1I1 (transforming growth factor beta 1 induced transcript 1)
- IGFBP6 (insulin like growth factor binding protein 6)
- PTPN12 (protein tyrosine phosphatase non-receptor type 12)
- DDB2 (damage specific DNA binding protein 2)
- KEAP1 (kelch like ECH associated protein 1)
- IRAK1 (interleukin 1 receptor associated kinase 1)
- KIF18B (kinesin family member 18B)
- MICALL1 (MICAL like 1)
- LYZ (lysozyme)
- SPRY2 (sprouty RTK signaling antagonist 2)
- MLLT11 (MLLT11 transcription factor 7 cofactor)
- PGC (progastricsin)
- TNS3 (tensin 3)
- MAFB (MAF bZIP transcription factor B)
- GNG11 (G protein subunit gamma 11)
- TLE5 (TLE family member 5, transcriptional modulator)
- TFAP2B (transcription factor AP-2 beta)
- SFRP1 (secreted frizzled related protein 1)
- PIR (pirin)
- CCDC86 (coiled-coil domain containing 86)
- KMO (kynurenine 3-monooxygenase)
- FOSL1 (FOS like 1, AP-1 transcription factor subunit)
- SMAD1 (SMAD family member 1)
- TYRP1 (tyrosinase related protein 1)
- KCNJ16 (potassium inwardly rectifying channel subfamily J member 16)
- CXCL9 (C-X-C motif chemokine ligand 9)
- GSTT1 (glutathione S-transferase theta 1)
- DKK1 (dickkopf Wnt signaling pathway inhibitor 1)
- GBP1 (guanylate binding protein 1)
- MAFF (MAF bZIP transcription factor F)
- GPM6B (glycoprotein M6B)
- BAZ1A (bromodomain adjacent to zinc finger domain 1A)
- PTX3 (pentraxin 3)
- EIF5 (eukaryotic translation initiation factor 5)
- ATF1 (activating transcription factor 1)
- ABCC4 (ATP binding cassette subfamily C member 4 (PEL blood group))
- ISG20 (interferon stimulated exonuclease gene 20)
- FADS1 (fatty acid desaturase 1)
- NMI (N-myc and STAT interactor)
- EMP3 (epithelial membrane protein 3 (MAM blood group))
- BHLHE41 (basic helix-loop-helix family member e41)
- KRT14 (keratin 14)
- FOXM1 (forkhead box M1)
- AQP9 (aquaporin 9)
- POSTN (periostin)
- TLK1 (tousled like kinase 1)
- PON2 (paraoxonase 2)
- NME4 (NME/NM23 nucleoside diphosphate kinase 4)
- PUF60 (poly(U) binding splicing factor 60)
- NID1 (nidogen 1)
- PARP2 (poly(ADP-ribose) polymerase 2)
- HMGA2 (high mobility group AT-hook 2)
- IL1B (interleukin 1 beta)
- EGFR (epidermal growth factor receptor)
- ATF5 (activating transcription factor 5)
- SQLE (squalene epoxidase)
- GRWD1 (glutamate rich WD repeat containing 1)
- SERPINB2 (serpin family B member 2)
- TMEM100 (transmembrane protein 100)
- NETO2 (neuropilin and tolloid like 2)
- MME (membrane metalloendopeptidase)
- NBN (nibrin)
- MRPL15 (mitochondrial ribosomal protein L15)
- NUP62 (nucleoporin 62)
- ZMYND8 (zinc finger MYND-type containing 8)
- MARCKS (myristoylated alanine rich protein kinase C substrate)
- AURKA (aurora kinase A)
- WNT5A (Wnt family member 5A)
- CCL2 (C-C motif chemokine ligand 2)
- EREG (epiregulin)
- SPR (sepiapterin reductase)
- NES (nestin)
- MCTP1 (multiple C2 and transmembrane domain containing 1)
- KLK10 (kallikrein related peptidase 10)
- ZNF512B (zinc finger protein 512B)
- LPL (lipoprotein lipase)
- KLK11 (kallikrein related peptidase 11)
- TLCD3A (TLC domain containing 3A)
- TBC1D9 (TBC1 domain family member 9)
- RPS27L (ribosomal protein S27 like)
- MCM5 (minichromosome maintenance complex component 5)
- EFEMP1 (EGF-like fibulin extracellular matrix protein 1)
- SLC5A6 (solute carrier family 5 member 6)

Set: BRD-K69840642_HDAC6 inhibitor ISOX_MDST8_6.0_h_10.0_um
